Organism: Homo sapiens
Source: Harmonizome dataset NIBR DRUG-seq U2OS MoA Box Gene Expression Profiles
Set type: drug perturbation
Association: gene-drug perturbation associations by differential expression of gene following drug perturbation
Measurement: gene expression by RNA-seq

Increased expression (1):
ELOB

Gene set: BD-90-SE75_1uM
Dose=1uM, Rilmenidine, Imidazoline I1 Receptor Agonists targeting NISCH (Novartis, 68712)
Link: https://pubchem.ncbi.nlm.nih.gov/compound/68712
